Organism: Mus musculus
Source: Enrichr library Gene Perturbations from GEO
Set type: genes differentially expressed after knockdown, knockout, mutation or overexpression of the named gene
Resource: http://www.ncbi.nlm.nih.gov/geo/

Up-regulated or higher (356):
1700088E04Rik, 1810055G02Rik, 2610528J11Rik, 4930453N24Rik, Abcb1b, Abcb6, Abcc5, Abitram, Accsl, Actn2, Adcy2, AF067061, AI118078, Alg11, Alk, Ankrd49, Aoah, Ap3b2, Ap3d1, Appl1, Arg2, Arl16, AU019823, AU022252, Bag4,
Bbof1, BC017158, BC061212, BC080695, BC147527, Bex2, Bicdl1, Brip1, C030006K11Rik, Hpca, Caskin2, Cavin2, Ccdc159, Ccdc40, Ccdc86, Ccl3, Cd2, Cd276, Cdk5r1, Celsr3, Cend1, Cep41, Cert1, Chga, Chrm3,
Chrnb2, Ckmt1, Clgn, Cog8, Col6a1, Coxfa4l3, Cplx1, Cpne2, Cpsf4l, Cpsf6, Cryl1, Ct55, Ctnnal1, Cyp7b1, D1Pas1, Dctd, Ddah1, Ddx25, Dgat2, Dgcr8, Dhx37, Diablo, Diras1, Dnajb12, Dnm2,
Dpp4, Dppa3, Drc4, Dusp6, Edn1, Eef1akmt1, Egr1, Ehd1, Eif1ad7, Eif2ak2, Elavl3, Emc8, Enox1, Eqtn, Esam, Espnl, Esrp1, Exoc3l, Extl2, Fam167a, Fam222b, Fblim1, Fbll1, Fbxo15, Fbxw17,
Fgd2, Fgfbp1, Fkbp14, Fkbp6, Gabrb3, Gabrd, Galnt9, Ganc, Gas2l2, Gatc, Gbx2, Gdap1, Gdap1l1, Gemin4, Gfod2, Gid8, Gm16367, Gnptg, Gpatch2, Gprin1, Gpx2, Grid2ip, Hdac1, Hdc, Hmces,
Hormad2, Hsph1, Ift88, Igfbp3, Imp4, Ina, Ints5, Ipo13, Ireb2, Josd2, Kbtbd6, Khdc3, Kiz, Klf3, Krcc1, Krt12, Krt14, Krtap19-9b, Lair1, Ldah, Ldhc, Ldoc1, Leng9, Letmd1, Lgals6,
Lman2l, Loxl3, Lpar4, Lpar6, Lpxn, Lrif1, Lrrc15, Lrrc3, Ly6a, Lypla2, Manba, Maneal, Map10, Mapk8ip2, Mat2a, Mcoln3, Mib1, Micu1, Mlkl, Mmp24, Mnmip1, Mns1, Mon1b, Mrc1, Mrm3,
Ms4a10, Msantd5f1, Msc, Mt2, Nanos3, Nav1, Ncoa5, Nefh, Nfyc, Nkrf, Nlrp14, Noa1, Noc3l, Nr6a1, Nrip3, Nudt5, Nxpe4, Ogt, Onecut2, Otud7a, Otulin, Otx2, Ovca2, Pclo, Pcnx4,
Pdcd10, Pdcl3, Pdk1, Pdlim3, Pds5b, Pes1, Pgcka1, Pik3r3, Pitpna, Pnma2, Poldip2, Polr1e, Polr1g, Pomt2, Ppm1d, Ppm1e, Ppp1r11, Ppp1r26, Pramel17, Pramel31, Pramel39-ps, Preb, Prex2, Prkch, Prmt6,
Prps1l3, Prr9, Pter, Rab25, Rab39a, Rab8a, Rad9b, Ramp2, Ranbp17, Rasgef1c, Rassf5, Rbm15, Rbm4, Rbm43, Rbm45, Rell2, Rgs17, Rgs7, Rhox5, Ric3, Rims2, Riox2, Rit1, Rps6kl1, Rundc3a,
Sass6, Scg3, Scg5, Scn3b, Sec63, Selenoi, Septin10, Serpinf1, Sez6, Sgcb, Sh3bp5l, Shisa7, Sirt1, Slc10a3, Slc23a3, Slc24a4, Slc25a26, Slc35b4, Slc40a1, Slc46a1, Slc5a4b, Slit2, Smpd3, Smpdl3b, Snca,
Sohlh1, Sox21, Spata31d1a, Spen, Sphk2, Spink1, Spire2, Sppl2b, Spry4, Srd5a1, Srd5a3, Srl, Srm, St6galnac2, Stard8, Stmn3, Stx1a, Syn1, Syp, Syt4, Tab3, Taf7l, Tasor2, Tbc1d25, Tcaf2,
Tcstv1a, Tcstv2c, Tcstv3, Tcstv5a, Tdrkh, Tenm4, Tex19.1, Tex19.2, Tfap2c, Tgfbrap1, Tmem125, Tmem130, Tmem185b, Tmem198, Tmem82, Tmem92, Tmprss13, Tpcn2, Tprn, Trh, Trmt61a, Tspyl3, Ttc8, Tyms-ps, Ubfd1,
Ublcp1, Ubr1, Ubtfl1, Uros, Usp16, Usp17la, Vgf, Vps53, Vstm2l, Wdr33, Wdr45, Wdr46, Xpo5, Zbtb22, Zfhx2, Zfp251, Zfp282, Zfp296, Zfp41, Zfp42, Zfp459, Zfp532, Zfp608, Zfp672, Zfp763,
Zfp770, Zfp865, Zfp94, Zscan4c, Zswim4, Zswim5

Down-regulated or lower (244):
Dcaf12l2, C2, Lalba, Gadd45g, Vmn1r44, Or2h2, Adcy5, Hyal1, Eci2, Camk2n1, Copz2, Gask1b, Cisd1, Trpv3, Tagln3, Dennd11, Zfp143, Ifna5, Ccdc33, Tfap2e, Camkk1, Slc43a3, Bcat2, Gfra2, Lag3,
Ascl2, Ddit3, Emp3, Crb3, Siglec1, Nmt2, Prph, Cdkn1c, St8sia6, Sv2a, Steap1, Rxfp2, Or4k1, Akap19, Ier3, Tia1, Id4, Defb37, Crabp2, Scx, Pif1, Moap1, Il5ra, Foxb2, H1f1,
Rfx7, Mc4r, Defb20, Gm14725, Or11g24, Gata2, Rab3il1, 1700067K01Rik, Kmo, Rab11fip4, Ccdc121, Ca7, Eps8l3, Adamtsl4, Tgm2, Hook2, Or5p50, Cryab, Akr1b7, H2bc15, Abcg4, Ptgds, Plpp4, Cap2, Krtap19-1,
Timp2, Lpl, Ms4a6c, Syngr1, Cspg5, Efhd1, Wdr47, Slco4a1, Adss1, Igfbp4, Prdm10, Klk13, Slc3a2, Mid1, Pmel, Ncapd2, Inhbc, Or5b112, Pou3f1, Slc19a3, Atp1b2, Vat1, Irf8, Lrg1, Trappc8,
Gng13, Pex39, Ptprn2, Acss1, Tmem91, Nupr1, Selenbp1, H4c18, Tgds, Cpt1c, P4ha1, Or13a25, Klrb1c, Gcm2, Dop1b, Isg20, Ctsb, Krt10, Ddit4, Osr1, Marf1, Islr2, H2bc9, H2ac21, Tnfrsf12a,
Trhde, Scn4b, Neurog3, Rps6ka4, Ntn3, Rras, Septin9, Pm20d2, Or9s15, Dpm3, AU021092, H3c4, Nr2c1, Hba-x, Or6p1, D7Ertd443e, Snora65, Idh2, Gykl1, Or9s13, Or3a1, Thap3, Qprt, Ppargc1b, Aldoc,
Msx3, Polk, Vps37d, Ptms, Syngr3, H3c1, Hrc, Or13a20, Or5w19, Spink2, Trib2, Zxda, Or56a3, Spag7, Tgm1, Fam25a, Arsa, Hsd17b8, Pik3ip1, Arc, Cldn2, Borcs7, Rasl10a, Gstt2, H2-M10.6,
Mmel1, Gm5464, Prnd, St8sia2, Lat, Neu1, Fam162a, Jarid2, Dll1, Ybx2, Ces1d, Clic1, Erdr1x, Ninj1, Fgf8, Letm2, Pramel48, Scd1, Gdf15, H4c12, Dpp7, Ifi30, Pcolce, H2bc7, Rgcc,
Sh2d1b1, Tmie, Igsf9b, Tat, Timp1, Slc22a4, Zmynd10, Ezh1, Dclk2, Kcnh3, Krt8, Camkv, Dkk1, Nxph4, Kcnt1, Cort, Fgf4, Bmf, Prkra, Ugt2b1, 5730409E04Rik, Srrm1, Rab3a, Gadd45b, Tle5,
H3c6, Msmo1, Pltp, Pitx1, H4c4, Phox2a, Dlgap1, Klk1b22, Prl3d1, Ppp1r1a, Apobec1, Dntt, Lap3, Ndrg1, Abhd14b, Serpinh1, Vamp5, S100a13, Hif1a

Gene list: Rest KD mouse GSE28141 sample 1331
Study: GSE28141
